Organism: Mus musculus (genes given as human orthologs)
Source: Harmonizome dataset RummaGEO Gene Perturbation Signatures
Set type: gene perturbation
Association: gene-gene perturbation associations by differential expression of genes across RNA-seq samples from NCBI GEO
Measurement: gene expression by RNA-seq

Increased expression (219):
EHHADH, MXD1, SCARF1, PRSS16, HMOX1, BSN, AGTRAP, TSPAN4, TMEM51, ADGRD1, AMACR, CCDC40, MIMS2, PARP16, HDAC10, GLRX, KLK8, FBXO39, DTD1, SAC3D1, TMEM250, RECK, RAB3D, KREMEN2, SAV1,
NINJ1, NSMCE4A, RELT, ADI1, TAPBPL, TFPI, ARSA, UNG, KLF10, CTSZ, OAT, TSEN2, METTL26, PJA1, TMEM154, RBM48, PPCS, GALNT10, CEBPB, TRAFD1, AVPI1, SACK1G, HSD17B11, GPR155, GNGT2,
CHCHD10, RIPOR3, SPTBN4, TACR1, SH3TC1, GZMM, HILPDA, ARL4D, EVL, DOK2, BMF, GPR160, NCF1, CAPN3, CDCP2, DNAI7, GRHPR, TMEM238, INKA2, TOR3A, HLA-DOA, PHYH, ENG, TP53I13, CD79B,
AFAP1, ABHD14B, DKKL1, ANGPTL4, TARS3, PYURF, DNAJB2, TXNIP, TNFRSF18, KCNAB1, FUT7, ROGDI, ACAT1, PARP2, ATG14, EXOC6, KLF11, IRF1, NAAA, CTSW, NKD2, ZNF707, GPR137B, TRIB1, CD7,
SYTL1, SPINK13, ASS1, SUCLG2, RASSF7, AGPAT2, PRKAR2A, UBAC2, HSH2D, CLTB, ABTB3, IL36R, GALNT4, ERI2, SLC25A33, PHYKPL, NAPSA, RAB8A, POLR3GL, NANP, APEH, GLMN, SDC3, SLC16A5, FBXO7,
ZNF821, AKR7A2, SLC26A11, CDYL2, PGP, TLR1, ALDOC, TMEM176A, HS6ST1, HAUS4, EMP1, SPNS3, FCGRT, CLN6, OLFM1, FANCA, BTBD19, IGSF8, PDE2A, MAP1LC3A, CACFD1, SNAI3, RPUSD2, CAMK2B, MTM1,
PIK3IP1, CABP1, ECI1, DBP, HSF4, TMEM176B, CNP, GRN, EXOSC7, CD44, ABCC3, PSMB10, TMEM140, FUOM, TNS2, ARHGEF10, KLK7, CPSF3, LHPP, FADS6, CARD19, CCR2, ETV5, FNDC10, OGFRL1,
SMOX, ABI3, UNC93B1, TBXA2R, BCDIN3D, DHRS13, SC5D, SCLY, FUCA2, RIMKLA, QRFP, GTF2I, LMNTD1, PCYOX1, CD55, SAMD10, DNASE2, BACH2, ACADVL, ACOT7, TNS1, DHRS11, HLA-DOB, LPAR2, PPP1R15A,
ID2, PARS2, IL10RB, BMI1, EYA2, GALK1, CLYBL, CRACDL, ARHGAP9, IQCB1, FLOT1, NEURL3, RLN3, RENBP, BCCIP, MRNIP, SPINT2, PABPC1L, IRF7

Decreased expression (221):
AAGAB, ACOT9, ACSL4, AKT2, AKT3, AP3S1, ARHGEF12, ARL8B, ARPC2, ATP2B1, B4GALT5, BBX, BPNT2, BTBD1, C21orf91, CA12, CALCRL, CAMK2N1, CCDC50, CCNI, CD109, CD226, CD247, CD6, CD8A,
CDC50A, CDCA2, CDH17, CELF3, CEP85L, CFL1, CHD6, CHFR, CHST2, CLHC1, CMTM3, CORO2A, CPEB2, CRCP, CRY1, CYTIP, DCAF10, DEPDC1B, DNAJA4, DNAJC12, DPYSL3, DYNC1LI2, EDEM1, EEIG2, EGR1,
EID2, EIF5A2, ELOA, ELOVL7, ENPP2, EPOP, ERMN, ERN1, ETF1, EVI5L, EXOC6B, FAM124B, FGF13, FGL2, FMNL3, FRMD6, GABARAPL1, GALE, GALNT3, GCK, GLTP, GNA15, GPAT3, GPR174, GRAP2,
GRK5, GUCD1, GXYLT1, HAVCR2, HEG1, HMGCR, HMGCS1, HNRNPA1, HYCC1, IL1RAP, IL21R, IL33R, ITM2A, JUP, KAT6B, KIF1B, KLHDC1, KREMEN1, LGALS4, LMNB1, LRRC17, LRRC75B, LUZP1, LZIC, MAGI3,
MANSC1, MAP2K6, MCUB, MID1IP1, MMP25, MRPS6, MSANTD7, MSC, MTPN, MVD, MYO6, NAP1L1, NDNF, NEBL, NGFR, NMNAT2, NOL12, NUP50, ORC3, OVOL2, P2RY12, P2RY13, PCED1B, PCSK6, PDE11A,
PDE8A, PERP, PFKP, PFN1, PHACTR2, PHF13, PHTF2, PIK3C2B, PLCL1, PLOD2, PODN, POLR3C, POP7, PTH1R, PTPN13, PTPRK, RAB2B, RAB39B, RAB8B, RBM38, REPS1, RNF11, RNF115, RNF13, RNF19A,
RORA, RPE, RRAS, RYK, S1PR4, SAXO6, SDK2, SEC14L1, SEC23A, SERPINI1, SFMBT2, SH3BGRL3, SIKE1, SLC22A17, SLC25A35, SLC30A4, SLC4A4, SLC7A3, SMAD2, SMIM15, SMYD1, SOX5, SPATS2, SPIN4, STMN2,
STYK1, SUGT1, SUN1, SYNGR3, SYP, SYTL3, TANC2, TANK, TBC1D22A, THNSL2, THOC2, THOC5, TIA1, TMEM165, TMEM200B, TMEM263, TNFRSF25, TP73, TRAPPC1, TREX1, TRIM8, TRPA1, TRPC1, TRPS1, TXNRD1,
TYRO3, UBA3, UBASH3B, UBXN2B, UBXN8, UCK2, USP11, USP3, VAX2, VWA1, WDPCP, WDR1, WLS, YAF2, YBX1, YBX3, ZC3H12A, ZC4H2, ZDHHC15, ZFAND5, ZMAT3

Gene set: GSE85302_0_v_1_kat6a_mouse
wild type klrg1 high background strain c57bl/6 infection infected cd8+ cells vs kat6a ko klrg1 background strain c57bl/6 knock infection infected cd8+ cells (RummaGEO, )
Study: GSE85302
Link: https://rummageo.com/term-search?q=GSE85302
